# CPC001 HCC515 24H-selinidin-10.0

Organism: Homo sapiens
Source: Enrichr library LINCS L1000 Chem Pert
Set type: genes differentially expressed after treatment with a drug or compound
Resource: https://clue.io/

Up-regulated or higher (129):
TJAP1, KCNMA1, PPP2R5D, IFT81, SNX11, CAST, TM4SF1, PPFIBP2, LMX1B, CEBPZ, NPR1, CDC14B, ABHD6, IREB2, CCDC30, P2RY13, MPZL1, VEGFA, CD163, MSX1, PRR16, CCND2, KLK8, MEAK7, LEPR,
CPD, STX16, KHDRBS3, BNIP3, NPR2, AKIRIN2-AS1, DPT, CPOX, API5, AXIN1, PID1, XPNPEP1, SYT11, HDGFL3, APMAP, RBKS, SUB1, ENPP1, SCYL3, LY75, KAT7, DLGAP2, DNMT1, TMEM230, DEFB1,
HAVCR1, LRBA, NPRL3, ARHGEF4, PRY, FERMT2, GTPBP8, CTSE, XK, ATP2C1, GRB7, TSKU, IL16, PPIA, TAPBPL, KDM4A, ACD, EI24, SOS2, MOG, TBX10, NPFF, IER3, CDK7, RPAIN,
BCLAF1, ADRA1A, ASAH1, TAFAZZIN, CEP76, GCLC, NPM1, IGHMBP2, TM9SF1, IL22RA1, LGALS8, STK38, TIMP3, ABCB6, ITPR1, NRXN2, WSB1, WNT6, CXCR5, DECR2, RELB, OGFRL1, NFKBIB, ADGRG1, PATJ,
DTNA, NCKAP1, AOX1, CAD, LGR4, SYT1, HLA-DRA, NRG1, MPP3, FSD1, KIAA0485, PRR14, KCNJ5, AKR1A1, YME1L1, TMEM161A, PRKX, PSMF1, OSBPL7, BICD2, NPM3, H2BC8, ASPN, ITGB1BP1, OAS2,
SASH3, IMPG1, TBC1D1, SFRP1

Down-regulated or lower (56):
ABCD1, ACACB, ADAMTS7, AP1M2, ARHGAP35, ATF4, ATF7IP, B4GALT7, BCAT1, BCL7A, BCLAF1, C2orf72, CAPRIN2, CASP1, CASP2, CDK2, CETN3, CIB2, CNPPD1, COPE, CREBBP, CREBZF, CSPG4, CYLD, DEXI,
DICER1, DLEC1, DNAAF2, EGR4, ELK4, ERBB3, EVA1B, FAM163A, FAM53B, FDPS, FKBP8, GAPDH, GJB5, GNB5, GOLGB1, GTF2H3, GUCY1B1, IGF2R, KDELR2, MAST2, NTRK2, NXT1, OGFOD2, PLSCR1, QTMAN,
RPP38, RRN3, TACC2, TOR1A, ZNF287, ZNF91
